Organism: Homo sapiens
Source: Enrichr library LINCS L1000 Chem Pert
Set type: genes differentially expressed after treatment with a drug or compound
Resource: https://clue.io/

Up-regulated or higher (29):
- EIF3M (eukaryotic translation initiation factor 3 subunit M)
- JPT2 (Jupiter microtubule associated homolog 2)
- DNAJC6 (DnaJ heat shock protein family (Hsp40) member C6)
- TAF4 (TATA-box binding protein associated factor 4)
- NKAPD1 (NKAP domain containing 1)
- BIRC2 (baculoviral IAP repeat containing 2)
- GTF2H3 (general transcription factor IIH subunit 3)
- AASS (aminoadipate-semialdehyde synthase)
- FLJ42627 (uncharacterized LOC645644)
- STIMATE (STIM activating enhancer)
- NPAS2 (neuronal PAS domain protein 2)
- ABCA4 (ATP binding cassette subfamily A member 4)
- DKFZP434A062 (uncharacterized LOC26102)
- ADH5 (alcohol dehydrogenase 5 (class III), chi polypeptide)
- ANXA2P2 (annexin A2 pseudogene 2)
- NPR2 (natriuretic peptide receptor 2)
- PLCE1 (phospholipase C epsilon 1)
- ZNF83 (zinc finger protein 83)
- DCK (deoxycytidine kinase)
- CDC42EP1 (CDC42 effector protein 1)
- P2RY2 (purinergic receptor P2Y2)
- TERF2IP (TERF2 interacting protein)
- TCP11L1 (t-complex 11 like 1)
- TOX (thymocyte selection associated high mobility group box)
- C19orf53 (chromosome 19 open reading frame 53)
- ERAL1 (Era like 12S mitochondrial rRNA chaperone 1)
- ANK2 (ankyrin 2)
- PPP1R17 (protein phosphatase 1 regulatory subunit 17)
- GUF1 (GTP binding elongation factor GUF1)

Down-regulated or lower (19):
AOX1 ARHGAP25 ASB1 ATP2B2 ATP5MJ BTC CD3G CDKL5 DAXX DUSP4 HGF HROB LSR MYL9 OPLAH OXCT1 PKLR RPN1 TFDP1

Gene list: CPC012 MCF7 6H-BRD-K72615639-10.0
